# CPC009 HCC515 6H-BRD-K14027855-10.0

Organism: Homo sapiens
Source: Enrichr library LINCS L1000 Chem Pert
Set type: genes differentially expressed after treatment with a drug or compound
Resource: https://clue.io/

Up-regulated or higher (101):
BSPRY, CD300A, ZPBP, UGT8, ACTG1, PLS1, GRN, GNG5, CREB1, TCP11L1, ADCY2, AP3D1, INF2, TLCD3A, IGHM, DBP, DHRS2, HLA-DRA, CPD, ARHGAP22, ECHDC2, HSP90B1, YRDC, CEP76, ZNF839,
ZNF821, PLCE1, ZZEF1, APC, NPHP4, IPPK, FLJ42627, HS3ST3A1, JMJD7, PSMB8, NKAPD1, FAIM, EIF4E, DHRS7, CTNS, TANK, DICER1, CAPRIN1, COLGALT2, NUP42, ADH5, GHR, PAX4, KLHL21, ZZZ3,
CCDC144A, ZP2, CCNB2, EPM2A, FAM53B, ABCA4, NR0B1, NREP, C19orf53, IL6ST, APOC4, ERAL1, MELK, APC2, GTF2H3, IFT122, ZNF83, ZNHIT1, ARHGAP19, NRG1, NR0B2, FGA, ACVR1, POLR1HASP, DCAF11,
RAP1GAP, ABCC6, HSPH1, DST, CDKN2D, AKT1, RHOV, ZC3H7B, PHGDH, PTK2B, BIRC2, FBXL12, KIR2DS5, STIMATE, RNASET2, HOMER2, RRP1B, PPP2R5A, ING1, XRCC4, AASS, CLEC4M, GTPBP1, RFX5, CRBN,
CCL18

Down-regulated or lower (46):
ADAM17 ADM AK2 APMAP ARTN ASXL2 ATXN7L1 BAD BAHCC1 CAPN6 CAPNS1 CAPZB CASKIN2 CCL8 CD86 CDC14B CHIC2 CIAPIN1 CLN3 CLN5 CNOT4 COPZ1 CPNE6 CRB1 CTRB2
CYP17A1 DAXX DNASE1L1 E2F4 ENPP1 FBXO11 FBXW10B GADD45A GAS2 GPRASP3 GRM4 HLA-DRA INPP1 KYAT3 LAMB4 OXCT1 PRL TLE6 TMEM230 TMT1A TP53BP2
